Gene list: Cilostazol_SW 900
Species: Homo sapiens
Database: Harmonizome dataset Tahoe Therapeutics Tahoe 100M Perturbation Atlas
Description: Cilostazol perturbation in SW 900 cell line (Tahoe Therapeutics)
Set type: drug perturbation
Association: gene-drug perturbation associations by differential expression of gene following drug perturbation
Measurement: gene expression by RNA-seq

Increased expression (100):
STC2, NDRG1, VEGFA, PTMA, NRG1, HSP90AA1, TRIO, SLC5A3, NAMPT, FTL, KCNMA1, PKM, HLA-B, HSP90B1, MYH9, MRPS6, B2M, MT2A, SFTPA2, ACTG1, TMSB10, RPS3, ENO2, PLIN2, RPL37A,
CXCL8, P4HB, FAT1, ENO1, MYOF, LIMCH1, FLNA, CADM1, TPT1, SERPINE2, SLC2A3, BNIP3L, RPL31, ZFP36L1, ERRFI1, HILPDA, FLNB, INTS6, PPP1R15A, TMSB4X, MCL1, HSPA8, ESYT2, GPRC5A, RPL26,
DDIT4, GBE1, POLR2A, EEF1A1, ANKRD11, EEF2, TFPI2, PDIA6, CALR, HSP90AB1, RPS29, RPL9, RPL23, RPS12, ZMIZ1, SPTBN1, RPS23, BNIP3, GRB10, FAM13A, APBB2, QSOX1, RPS8, RACK1, FOSL1,
CALM2, HNRNPH1, SRRM2, ZNF292, CTBP2, CD109, ANXA2, PGK1, H1-0, SQSTM1, STC1, MACF1, RPS19, HSPA9, HDGF, SCD, HNRNPA1, APP, RPL36, LRRC23, PLOD2, SEMA4A, RYBP, PTK2, UBC

Decreased expression (100):
- PTGS2 (prostaglandin-endoperoxide synthase 2)
- GAPDH (glyceraldehyde-3-phosphate dehydrogenase)
- CYP1B1 (cytochrome P450 family 1 subfamily B member 1)
- EXT1 (exostosin glycosyltransferase 1)
- OSMR (oncostatin M receptor)
- VCL (vinculin)
- NTN4 (netrin 4)
- ITGA1 (integrin subunit alpha 1)
- SYT1 (synaptotagmin 1)
- ABCA1 (ATP binding cassette subfamily A member 1)
- TMEM156 (transmembrane protein 156)
- NCOA7 (nuclear receptor coactivator 7)
- B4GALT5 (beta-1,4-galactosyltransferase 5)
- FN1 (fibronectin 1)
- NRP1 (neuropilin 1)
- GLIS3 (GLIS family zinc finger 3)
- ATP2B1 (ATPase plasma membrane Ca2+ transporting 1)
- NRIP1 (nuclear receptor interacting protein 1)
- GPCPD1 (glycerophosphocholine phosphodiesterase 1)
- FNBP1 (formin binding protein 1)
- RAB31 (RAB31, member RAS oncogene family)
- TFPI (tissue factor pathway inhibitor)
- HS2ST1 (heparan sulfate 2-O-sulfotransferase 1)
- NR3C1 (nuclear receptor subfamily 3 group C member 1)
- CD55 (CD55 molecule (Cromer blood group))
- HIF1A (hypoxia inducible factor 1 subunit alpha)
- JMJD1C (jumonji domain containing 1C)
- FNDC3A (fibronectin type III domain containing 3A)
- IFI16 (interferon gamma inducible protein 16)
- SOS1 (SOS Ras/Rac guanine nucleotide exchange factor 1)
- ANKRD28 (ankyrin repeat domain 28)
- NHS (NHS actin remodeling regulator)
- OGA (O-GlcNAcase)
- PELO (pelota mRNA surveillance and ribosome rescue factor)
- SMURF2 (SMAD specific E3 ubiquitin protein ligase 2)
- TOP1 (DNA topoisomerase I)
- NIPBL (NIPBL cohesin loading factor)
- DCBLD2 (discoidin, CUB and LCCL domain containing 2)
- FOXP1 (forkhead box P1)
- ETNK1 (ethanolamine kinase 1)
- AOPEP (aminopeptidase O (putative))
- FAF2 (Fas associated factor family member 2)
- TGFBR2 (transforming growth factor beta receptor 2)
- RICTOR (RPTOR independent companion of MTOR complex 2)
- GCC2 (GRIP and coiled-coil domain containing 2)
- FHL2 (four and a half LIM domains 2)
- AKAP9 (A-kinase anchoring protein 9)
- CTNND1 (catenin delta 1)
- ETV1 (ETS variant transcription factor 1)
- KSR1 (kinase suppressor of ras 1)
- ABL2 (ABL proto-oncogene 2, non-receptor tyrosine kinase)
- PALLD (palladin, cytoskeletal associated protein)
- PLEKHA5 (pleckstrin homology domain containing A5)
- FTH1 (ferritin heavy chain 1)
- ADD3 (adducin 3)
- RBMS1 (RNA binding motif single stranded interacting protein 1)
- UBE2H (ubiquitin conjugating enzyme E2 H)
- ETV6 (ETS variant transcription factor 6)
- BRAF (B-Raf proto-oncogene, serine/threonine kinase)
- MKLN1 (muskelin 1)
- MBD5 (methyl-CpG binding domain protein 5)
- CPEB4 (cytoplasmic polyadenylation element binding protein 4)
- ARID4B (AT-rich interaction domain 4B)
- KCNQ5 (potassium voltage-gated channel subfamily Q member 5)
- CRIM1 (cysteine rich transmembrane BMP regulator 1)
- MAP3K5 (mitogen-activated protein kinase kinase kinase 5)
- ATP2B4 (ATPase plasma membrane Ca2+ transporting 4)
- WWTR1 (WW domain containing transcription regulator 1)
- RIGI (RNA sensor RIG-I)
- SMYD3 (SET and MYND domain containing 3)
- VMP1 (vacuole membrane protein 1)
- TAF1D (TATA-box binding protein associated factor, RNA polymerase I subunit D)
- ARF1 (ARF GTPase 1)
- PABPC1 (poly(A) binding protein cytoplasmic 1)
- PTPRE (protein tyrosine phosphatase receptor type E)
- EPN2 (epsin 2)
- KLHL5 (kelch like family member 5)
- TAS2R14 (taste 2 receptor member 14)
- ARFGEF2 (ARF guanine nucleotide exchange factor 2)
- STRN3 (striatin 3)
- SIPA1L1 (signal induced proliferation associated 1 like 1)
- MON2 (MON2 regulator of endosome-to-Golgi trafficking)
- MCTP2 (multiple C2 and transmembrane domain containing 2)
- MAP4K3 (mitogen-activated protein kinase kinase kinase kinase 3)
- ARHGAP5 (Rho GTPase activating protein 5)
- CSNK1A1 (casein kinase 1 alpha 1)
- IL1R1 (interleukin 1 receptor type 1)
- CDH11 (cadherin 11)
- FBXW11 (F-box and WD repeat domain containing 11)
- ANKHD1 (ankyrin repeat and KH domain containing 1)
- PNISR (PNN interacting serine and arginine rich protein)
- RAB10 (RAB10, member RAS oncogene family)
- ZEB1 (zinc finger E-box binding homeobox 1)
- VCAN (versican)
- SVIL (supervillin)
- USP15 (ubiquitin specific peptidase 15)
- ZNF644 (zinc finger protein 644)
- FBXO28 (F-box protein 28)
- CHST15 (carbohydrate sulfotransferase 15)
- AP3B1 (adaptor related protein complex 3 subunit beta 1)
